Gene list: TCF12
Organism: Homo sapiens
Source: Harmonizome dataset CM4AI KOLF21J CRISPRi Gene Perturbation Atlas
Set type: gene perturbation
Association: gene-gene perturbation associations by differential expression of gene A following perturbation of gene B
Measurement: gene expression by RNA-seq
transcription factor 12. The protein encoded by this gene is a member of the basic helix-loop-helix (bHLH) E-protein family that recognizes the consensus binding site (E-box) CANNTG. This encoded protein is expressed in many tissues, among them skeletal muscle, thymus, B- and T-cells, and may participate in regulating lineage-specific gene expression through the formation of heterodimers with other bHLH E-proteins. Several alternatively spliced transcript variants of this gene have been described, but the full-length nature of some of these variants has not been determined. [provided by RefSeq, Jul 2008] (NCBI Entrez Gene Database, 6938)

Increased expression (238):
MMP3, LPO, TDRD9, TMEM215, MESP1, TEX101, KRT86, HOPX, KLHL1, OR2A12, GLOD5, BTC, ZMYND10, ITSN1, MUC6, LPA, C5orf46, TIE1, IRX1, PLAAT4, RHEX, DCST1, MAP1LC3C, PDF, GLRA3,
VEGFD, CEMP1, ADRB2, SLC22A16, NCBP2L, HLF, SCG2, MS4A4E, PARP3, CHRNG, NAPSA, ZNF503, CARD18, CCR9, EQTN, COL20A1, CRB1, LYZL6, C1orf146, LCN12, FIMP1, KCNE2, DRGX, TREML1, OXT,
LGALS2, CA1, SHCBP1L, PCDHB8, HES7, MYBPC3, ADTRP, CXorf65, SKOR1, PERM1, CCL3, KCNJ1, SLC22A7, COXFA4L3, GBP3, YIPF7, ROPN1L, HTRA4, HOXC13, ELOVL3, DPP9, FMO2, LOC124900192, CEACAM8, FYB1,
SMIM40, CIMIP2B, PRR20G, ANKRD42-DT, C17orf114, TMDD1, CTXND1, IHO1, UBE2L5, TMEM270, LORICRIN, CYP2C9, SAG, GCSAM, NPIPB9, NR1I3, CATSPER1, MAGEB1, VIT, PCDHB13, DMP1, CD300LG, LIPA, IZUMO4, C1orf162,
SLC45A2, OSTN, CSAG2, LTB, SMCP, GPR85, IL1RN, PLB1, MS4A13, C1QTNF9, GLP2R, ELAVL4, PRSS53, CCL25, ZNF132, RNF112, EBLN1, CXCR4, PHF21A, ADAM7, LAIR1, LRRC46, ITGBL1, PLA2G4D, KRT16,
WFIKKN2, SLC25A52, MBOAT4, APOD, ODAM, DUSP26, SLC6A13, CGB2, RSPH10B, PRSS38, PENK, PGR, TRIM7, MGP, PPP1R27, GOLGA8Q, DMRTB1, NTN5, AGAP2, PCDHGA3, ALOXE3, VWA3A, VWA7, FBXO43, CFAP47,
EPHA5, C7orf33, SEZ6L, KMO, HEPN1, GLT6D1, GCM2, VAV1, NAT16, PASD1, TRPM1, IL17B, SHISA3, MSLN, CIB3, XAF1, SSX1, PPP1R3G, MEIG1, CHRM1, NUTM2B, ERAP2, OR5A2, WFDC10A, TECRL,
PXT1, TBC1D28, FDFT1, SVOP, SLC10A4, INHA, NEK4, ELL2, GEMIN8, MMAB, BMP2K, KIF23, KIF3B, NCOR2, TMEM229A, OTX2, ZC3HAV1, PGA5, EFTUD2, CES2, RFLNB, PCSK5, CDK12, MPLKIP, ZNF462,
TTC27, ZBTB3, AKR1C3, C18orf32, FASN, CALM1, ASXL2, GBA2, DNAJC30, MRPS10, RCC1L, STEAP1, OCIAD1, CEP350, CLDN20, RNF150, RBM26, GRHL3, EIF3CL, ZNF792, SLC11A1, NHLH1, SLC9C1, VSTM2B, RIPK4,
RPS6KB1, CD24, PRR14, RAD23A, FHL2, UBE2D3, SEH1L, CYB5A, CELSR1, RAB3D, RBP1, PIK3R2, MVK

Decreased expression (119):
TCF12, N4BP2L1, LAT, DRICH1, NAP1L5, MBLAC1, FCRLB, LPIN2, TSPAN10, ABR, KCNJ3, COL11A2, AKR7L, TNNI1, BMX, GP1BA, ZNF98, SPATA32, ABCA12, FGF4, C17orf78, LEP, OIT3, GMNC, MTTP,
MFNG, SLC25A41, KIF12, CCDC158, LBHD1, SLC22A1, MUC16, ITGAM, SIGLEC10, HIGD1C, CTSO, CDH26, PRRT1B, FBP1, DGCR6, C1QTNF1, ZNF436, DYDC1, SMPD1, TNR, MYH13, NADK, FIBP, FBXL4, HDAC8,
NEIL3, NKD2, SELENOK, UBQLN1, GBA1, LYN, PPARD, BTN3A3, ACE, VSTM5, FHL3, BCORL1, ZNF597, SHC4, IL15RA, SYTL5, LRRTM2, ZNF491, DBNDD1, DDA1, CAP1, DORIP1, POLR3E, PON3, COL12A1,
EBF1, ZBTB47, DNAH1, TRIM71, MYBL1, HVCN1, C1QTNF2, ELL3, TMEM213, CCDC163, TMEM187, LRIG3, COPG1, GPC4, S100A6, SLC9B1, SEC22B, DYRK2, TCF15, CTU2, SGCE, PIK3CB, UBAC1, CPZ, LGI4,
EXOC8, DCAF17, MDN1, ETFRF1, POLR1G, RPS6KA2, ERVH48-1, SREK1IP1, GID4, GARIN2, ADAMTS4, VILL, LIN54, RAD54B, KIRREL1, LLGL1, BUB3, SNAPC3, SMURF1
